Organism: Homo sapiens
Source: Enrichr library LINCS L1000 Chem Pert
Set type: genes differentially expressed after treatment with a drug or compound
Resource: https://clue.io/

Up-regulated or higher (64):
ABCA8, ADH1B, AHNAK2, ANKRD36B, BPHL, CCNB1IP1, CCNG1, CDKN1A, CLC, CLEC2B, CRISP3, CXADR, DDB2, DUSP6, EGR1, F2R, F2RL1, FABP4, FLRT2, GDF15, GSN, H2AC25, HOXA5, HSD17B2, IFI44L,
IFI6, INSM1, ITPR3, ITPRID2, JADE2, KIF5C, LETMD1, MAFB, MFAP2, MGAT4B, MTA1, N4BP2L2, NEAT1, NOP53, NPTX2, PLSCR4, PNKP, PRG2, PSPH, PXMP2, RALGDS, REC8, RESF1, RGS17, SCG5,
SLC25A6, SLC38A2, SOX11, SOX4, STX1A, SYNE2, TGFBR2, TPP1, UBQLN2, VAT1, XIST, ZNF211, ZNF83, ZNF91

Down-regulated or lower (107):
ADAM12 ADAMTS1 AK2 AK4 AOC1 ARHGDIB ATP1B1 AURKA BAG2 BASP1 BNIP3 C3 CA12 CCNA2 CD74 CLIC3 COXFA4L2 CRYAB CXCL1 CXCL5 CXCL6 CXCL8 CYB5A CYCS DDIT4
DDX3Y DIPK1A EGLN3 ENO1 FABP7 FOSL2 GYG1 HK2 HMGCS1 HSPB8 IDI1 IGFBP3 IGFBP4 IGFBP5 IL6 INSIG1 ITIH5 KAZN KCNJ16 KLK11 KRT14 KRT18 KRT19 LGR5 LOX
LOXL1 ME1 MSMO1 NEFL NFKBIA NOTCH2 NTRK2 OAT ODC1 P3H2 P4HA1 P4HA2 PAX8 PBK PCP4 PDLIM4 PDZK1 PEA15 PGK1 PGM1 PIK3R1 PKM PLOD2 PLPP3 PMP22
PPIC PRPS1 PTGDS RARRES1 RCAN1 RHOB SAP30 SCARB1 SCRG1 SELENOT SERPINA1 SFRP1 SLC16A3 SLC2A1 SLC2A3 SLC47A1 SNX10 SPAG4 STC1 SUB1 TFAP2C TM4SF1 TMED10 TMED9 TMEM100
TMEM176B TNC TNFAIP3 TPM4 TRIM29 WFDC2 XBP1

Set: LJP008 HA1E 24H-GSK-1059615-10
